Organism: Homo sapiens
Source: Enrichr library LINCS L1000 Chem Pert
Set type: genes differentially expressed after treatment with a drug or compound
Resource: https://clue.io/

Up-regulated or higher (21):
ABLIM1 AKR1C1 AKR1C2 AKR1C3 BAALC C6orf62 DHRS2 GATM GLUL HOXA5 HP IGFBP5 KLK6 LOX LTF PROM1 RARRES1 SKAP2 SLPI STAR TMEM14A

Down-regulated or lower (43):
NAV2 ZFP36L1 SNAP25 TNC USP34 ZNF721 NPIPB3 NAV3 ZNF160 CHST15 MLLT11 PMP22 IGF2BP3 SLC25A6 IGFBP7 PNMA8A PHLDA1 STX1A SLC35E1 TRIB2 LRRFIP1 GUSBP3 CHN1 ATM TM4SF1
NT5E FN1 COL6A3 CD44 DUSP4 AMIGO2 MYC TMEM158 MYH11 IER3 PHLDA2 GNG11 FOSL1 HOXA10 DUSP6 EIF2S3 JUN MLPH

Gene list: LJP006 MDAMB231 3H-selumetinib-0.37
